ALG10
Homo sapiens, Harmonizome dataset CM4AI KOLF21J CRISPRi Gene Perturbation Atlas

ALG10, alpha-1,2-glucosyltransferase. This gene encodes a membrane-associated protein that adds the third glucose residue to the lipid-linked oligosaccharide precursor for N-linked glycosylation. That is, it transfers the terminal glucose from dolichyl phosphate glucose (Dol-P-Glc) onto the lipid-linked oligosaccharide Glc2Man9GlcNAc(2)-PP-Dol. The rat protein homolog was shown to specifically modulate the gating function of the rat neuronal ether-a-go-go (EAG) potassium ion channel. [provided by RefSeq, Jan 2010] (NCBI Entrez Gene Database, 84920)

Set type: gene perturbation
Association: gene-gene perturbation associations by differential expression of gene A following perturbation of gene B
Measurement: gene expression by RNA-seq

Increased expression (216):
CSAG1, PRDM7, SLC22A8, PCDH8, LRRC10B, CRIP1, PLK5, CLEC6A, CRYGB, BAAT, TRPV3, POSTN, SLC30A4, GABRA6, LBP, VRK2, SCAF8, REN, PTGFR, UBE2U, KRT72, TRPC5OS, KHDC1L, DNAH2, FOXC1,
IQCB1, TPRX1, FXYD3, KRTAP13-4, PITX3, PRG2, NWD2, LY6K, NBEAL1, LGALS2, ATP1A4, SP6, ACY3, GSTT2, CHRNB2, MYL4, KCNU1, TMEM81, SSMEM1, GPR84, TUBA3D, SLC68A1, POMC, KLHL33, OAS3,
PCDHA3, PXDNL, CAPN14, C3orf80, ANXA10, CD79A, MS4A13, CCR3, INSRR, FAM186A, TLR2, TACSTD2, SCRT2, CXCL14, SLFN14, RAB44, GTF3C2, MYO18B, C8orf48, TMEM100, DAPP1, FOXR1, LRRN4CL, SLC22A13, FETUB,
GPR151, PXDC1, FOXA2, TMEM229A, FLG, ARHGDIG, KLHL34, DNAJC5B, SLC5A7, AKAP14, NDST2, LRRC72, MSANTD1, ZDHHC11B, PRRT1B, ZCCHC18, KLK14, ZNF705D, SPMIP3, FBXL22, C8B, KCNV1, VWA3A, RSPH10B, GSTT2B,
BTNL8, CIBAR1, PTGIR, TMEM204, TMEM202, APOC4, CYS1, SPEF1, SPMIP8, KCNA7, HPGDS, LAMB1, SPMIP10, ZNF835, SLC36A2, GOLGA8M, GCNT7, PLA2G2A, GPR150, SIGLEC15, TMPPE, MYH7B, GCGR, EFCC1, CIMIP7,
DRC5, IGIP, ADGRA1, PPP1R3C, SRGN, VTCN1, POTEF, MST1, CARNS1, LTB4R2, EPX, MC5R, KMO, HHIPL2, TMPRSS4, PADI1, OR10G7, TTC34, RGPD5, ACSL5, CGA, CD80, PKM, RERGL, TOGARAM1,
ZNF679, KCNA6, OR56A1, DKKL1, KASH5, LRTM2, NIM1K, POF1B, TMEM132D, BIN1, RAD51AP2, AURKC, DCAF12L2, GPR12, SKIC2, KPNA7, SHOX2, CMKLR2, UQCC2, TMEM50A, YLPM1, CHST7, DEFB131B, CACHD1, PTPRB,
RPL8, CDH24, ERICH1, KANSL1L, EFNA1, EFCAB14, IRF2BP1, DPY19L3, AGBL5, WDR83OS, FADS6, NUDT16, ATXN7, CHMP4A, SLC39A10, SLC35D4, RPP40, HS3ST3B1, SEC11A, EMC1, ME2, H3C12, PYY, USP9X, ORC2,
TRIM22, HSD11B1L, GARS1, RICTOR, ENTREP1, ZNF106, KLK10, SENP5, SENP1, YWHAG, TMEM135, HIVEP2, CCDC200, ATXN7L2, CFAP58, RNF7

Decreased expression (89):
LRIG1 CLPSL1 TMEM248 LZTR1 PKD1L1 FAM53A ATXN10 TFAP2E RPL38 PLA2G4A MSRB1 CCNYL1 ZNF525 DUSP5 PNPLA5 ST3GAL6 DPF3 PHF23 ZNF284 ADARB2 NRXN3 PPRC1 RHOF TSPAN10 FAM43A
DUT LTB4R ZFX GFPT2 PTCH2 CCDC85B XRRA1 TEX261 VEGFD SLC23A1 SLC23A3 MEI1 KCNJ4 OR2AG2 OR2F1 GDPD3 SIX1 OVOL1 INSYN1 GABRG1 REP15 MYZAP YPEL4 DGLUCY SMIM36
SUSD2 EBF3 CD101 PTPN7 LRRC36 ANKRD7 ZNF470 MDH1B RHOJ TTPA BCAS1 ASCL5 SLC25A37 H2BC7 AIFM2 OSBPL3 NUFIP2 SPATA17 BRI3BP CYP27C1 ARMC5 ZNF605 TRPC1 SYT7 CA10
SNX13 SLC41A1 DNAL4 CCDC183 KDM3A ZNF266 MAMDC2 VPS39 LY6G5B LYPD1 AEN ITM2C DUSP11 TRIM35
